IL7R
Homo sapiens, Harmonizome dataset LINCS L1000 CMAP CRISPR Knockout Consensus Signatures

interleukin 7 receptor. The protein encoded by this gene is a receptor for interleukine 7 (IL7). The function of this receptor requires the interleukin 2 receptor, gamma chain (IL2RG), which is a common gamma chain shared by the receptors of various cytokines, including interleukine 2, 4, 7, 9, and 15. This protein has been shown to play a critical role in the V(D)J recombination during lymphocyte development. This protein is also found to control the accessibility of the TCR gamma locus by STAT5 and histone acetylation. Knockout studies in mice suggested that blocking apoptosis is an essential function of this protein during differentiation and activation of T lymphocytes. The functional defects in this protein may be associated with the pathogenesis of the severe combined immunodeficiency (SCID). Alternatively spliced transcript variants have been found for this gene. [provided by RefSeq, May 2014] (NCBI Entrez Gene Database, 3575)

Link: https://ncbi.nlm.nih.gov/gene/3575
Set type: gene perturbation
Association: gene-gene associations by differential expression of gene A following perturbation of gene B
Measurement: gene expression by L1000 assay

Increased expression (250):
TGFBR2 RBM3 CDCA4 ARID4A SKIC8 DLGAP5 NFATC3 POLE2 LYZ LTB EXOC5 YIPF5 RPA3 CYP2B6 CEMIP TMEM14A TXNDC9 CCNA2 TMEM14B BIRC5 SCAMP1 TSPAN6 NR1D2 SRP9 CCR5
CD48 PTPRN2 PIGC DCK CD2 COMMD10 MAGT1 RCN2 CDKN3 MAP2K6 NUDT21 AURKB CPVL TAF9B LMAN1 ANKS1B TPM4 SCGB1A1 PEX2 SIVA1 MDFIC OLFM1 SRP72 RNASEH2A PBK
DAZAP2 PRDX2 SDHAF3 ZNF652 FCER1A PRMT1 CETN2 RHOA MAD2L1 GSTT1 AP1S1 ASNSD1 GSTA4 CDCA3 KCTD20 MAL ENPP2 SRSF1 LGALS13 SDC2 TSPAN31 CDC42 KIF20A MED6 ALDOC
EML4 IGFBP2 NREP GASK1B CD1C RPRD1A FGL2 SEPTIN10 DHRS3 ABHD10 GLTP OIP5 ATG5 CLDND1 MRPL42 COPS4 CST3 TMEM204 SELENOP MRPL48 SPC25 STMN1 GNA13 ESR1 ARPC3
SRC CCL14 FPR3 NPM3 GUSBP3 PCSK1 CTSH CLEC4A FRZB HS3ST1 GIMAP4 LPAR6 SLAMF7 FBN1 RLN1 ENO2 RDX ESD PRKRA CD52 ARL1 TMPO CDK1 BEX1 UBE2E3
PSMA3 ARPC5 RBX1 TMEM168 GLO1 SERPINF1 IL10RB LY6D ACTL6A ANKRD49 NIP7 TMED7 SELENOW NQO1 EMP2 SDHD ARL3 GINS2 FIS1 CD1B PCSK1N SLC35A5 ANG CD1E PSMD10
TMEM230 ANOS1 CGRRF1 PTBP3 ADRA2A STIMATE NUP37 BZW1 GNG10 NAE1 SGPP1 GEMIN2 DCTN4 SEC23A RGS10 GATC MMP12 RPL35 RSL24D1 TRAPPC2L SSR2 SSR1 B3GNT1 WFDC2 PIMREG
POLE3 SCNN1A TMOD3 PIN1 SLC9D1 POLR2I PPID HOXC6 CD99 ERH COX7B KLF5 GOT2 YME1L1 RMI1 CAPZB SLC39A9 NUCKS1 CAND1 CD1A LSM2 HACD3 KLHL23 BCL11A COMMD8
PPP2R3C RBMX F2R PLN ATRAID CIT PRDX4 HIKESHI GIMAP5 TXNIP PGC GET1 VBP1 CDS1 RPL26 PPA2 CEP15 IFT52 GAS2 MECOM SELENOF TPGS2 ADPRM RLIG1 NPM1
CYP2A6 FCGR2B GSTO1 ZMYND11 PSMC3 SYT1 HADHA MRPS16 HPF1 SMAD5 ALG5 ITGB3BP RTN1 YEATS4 HIP1 TMSB15A LARS1 HAX1 TPX2 FZD6 ITGAE SERPINB9 DGUOK CRYZ NCAPD3

Decreased expression (248):
MAGEA3, HSPA1A, PLAAT3, SCGB2A2, GNAS, KCNJ16, CRYAB, GADD45A, KRT14, RND3, PLK2, RRAGD, APOD, ASS1, SCPEP1, SCGB1D2, SOX9, PLIN2, KRT7, SGK1, NEAT1, IER5, KANK1, NRCAM, PCDH9,
HSPA2, KRT8, FTH1, HMOX1, PFKFB3, SLC38A1, CTSA, MT1X, STXBP2, OXTR, CFB, DNAJA3, FNDC3B, HTRA1, PABPC4, AMIGO2, DSP, STC2, H2BC5, IFI6, POU2AF1, SERPINB2, TNFRSF10B, CRISP3, TRIP6,
TPSAB1, GSDME, IRF7, ALDH8A1, PXDC1, PMP22, GJA1, ITGB4, ITGA3, RRAGA, CDKN1A, PITX3, CTSD, PROM1, MET, ARHGAP29, AMDHD2, PLXNB2, MAP7, STK26, PIEZO1, CLCN7, RABEP2, CA12, H2BC12,
CX3CR1, ATF3, DNAJB2, H2AC6, CHAC1, GOLGA8A, COCH, CLIC3, LAMB1, TAP1, PILRB, PKD1P1, MID1, SAFB2, MYC, PPFIA1, MGLL, JMJD6, SLC39A14, MVP, RPS4Y1, RRAGC, PLAAT4, GRN, BRD4,
H1-2, INPP4B, MINK1, RAB29, GOLGA8H, ARHGEF18, PNISR, LTF, VCL, ENPEP, HSF1, JCHAIN, SEC14L1, PRAME, FAT1, PLXND1, LAMP1, SUPV3L1, NOTCH2NLA, PTK2B, KRT15, DUSP5, NDUFV1, GPRC5B, C3,
GGT1, IGSF3, CRISPLD2, HIP1R, PARP12, DEPTOR, ANKRD11, CNOT4, IGF1R, LAMA5, HSPB8, TCIRG1, DNAJC2, SYNM, HK2, MT1G, SLC7A5, SLC7A7, FAM117A, CD37, IRS2, EIF6, EFHD1, SMURF2, ECM1,
PAEP, AGT, GPNMB, SLC24A3, AMOTL2, PNN, PERP, TPP1, SMAD7, PRSS23, TSC22D2, LCN2, TFPI2, GRINA, CSRP2, MITF, SPATA20, PDGFA, UCP2, GEM, ATP1B3, MT1M, SLC3A2, NPAS2, TUFT1,
ESF1, SFN, UGT2B28, LTBP2, TENT5A, ARHGEF7, MAGEA12, YBX3, AP3D1, NCF1C, NID2, TPM1, GNG11, ZNF580, SPOCK1, PFKP, LGALS3BP, MGRN1, MLLT3, IL6, FHL2, TYMS, KRT23, NPY1R, INHBB,
HSPA6, TIPARP, GUSB, UBR4, GAREM1, KRT17, SCGB2A1, SIK1, HGF, CCNG2, SEMA5A, AGAP1, MFAP3L, VEGFC, KRT18, NPIPA1, MYB, SWAP70, MTCL1, ARHGEF2, LYN, G0S2, FOXJ3, GSK3B, FBLN2,
IGF2R, SKIC2, DGKZ, NACC2, STX16, PXN, SMARCA2, TPP2, NSUN5P1, TAPBP, MICAL1, FARP1, AKR1B1, ARHGAP17, GNA11, RRP12, RGS16, RBM47, TUBA4A, HMGN3, ELF4, AREG, CPSF1
